# BRD-K84278600

Organism: Homo sapiens
Source: Harmonizome dataset LINCS L1000 CMAP Chemical Perturbation Consensus Signatures
Set type: small molecule perturbation
Association: gene-small molecule associations by differential expression of gene following small molecule perturbation
Measurement: gene expression by L1000 assay

Increased expression (238):
SLC27A6, ZNF74, CES3, GNL3L, RYR3, LRRN2, CCDC82, DNAI4, RASGRP1, KCNJ5, PPBPP2, GGTLC1, NUFIP1, IFNA21, GTPBP10, RGSL1, NUP210, VEZT, RAB36, CYP11B1, ABCG2, LRRC37A4P, PPP1R14D, IL17RA, CAPN6,
FABP7, ABCD2, YWHAH, GGT1, PTGDR2, ZC3H7B, FAM120C, ATP8B4, ZNF93, FXN, SLC47A1, HLA-DQA1, SLCO1C1, GYPC, IFNA16, ABHD17B, MROH9, ANKRD6, REPS1, BBOX1, SLC22A2, KLHL4, S100A10, SLC10A2, TACR1,
ZNF549, RIC3, CER1, MGAT4C, WWOX, ACSBG1, OR2B6, FGF4, PILRB, BAHCC1, VAV3, GJA1, CEBPD, ADCY10, KCNJ14, AGTR2, PLCH1, TAAR2, TRIM10, KBTBD11, UBE2G1, PSG9, TBX4, PLCE1, TXN,
ESR1, LNPEP, ANXA1, HSPA9, SLC9A7, GLE1, CYP24A1, QTRT1, C3orf36, OLAH, MAPK10, LCP2, GUCA2B, LITAF, KLRB1, FOXE3, HOMER3, KRT1, DCLK2, TTYH1, MYH15, ZNF34, TAS2R8, DNAH9, IFNA10,
FGF1, P2RY1, MEP1B, PLIN2, NR5A1, AP3D1, SRRM2, GUCY2F, ATG10, RPL38, ESR2, PLEKHB1, GATAD2A, PIGQ, KRT32, TFPI2, LDHB, CUBN, P2RY4, PLAAT4, USP18, ZNF507, USB1, ITGA3, TAS2R9,
SLC2A1, FZD4, DENND2D, MRM3, PUF60, SLC2A11, BCO1, WRNIP1, IPO13, IL2RG, TNFRSF1A, ACE2, GDF3, ZNF227, BRD7P3, OR7A10, HEXA-AS1, ANKRD11, HMGA2, MFHAS1, BCR, ZNF682, ABLIM1, CDCP1, G6PC2,
HHLA2, CST1, HNRNPA0, HSD3B2, METRN, DIS3, POU2F3, KANK1, NPEPL1, IFNA6, ZNF695, CTSS, AQP8, CHD2, ADORA2B, ITGB1BP2, TCF7, E2F4, LONP1, TAS2R4, IFNA7, AZU1, DCSTAMP, ANKRD34C, FJX1,
NMBR, ZCCHC4, CHRNA1, SLC22A13, SCARF1, YAP1, DPPA4, TAS2R3, DDX3X, PAX6, JAKMIP2, GRIA4, MAPK1, GRIA2, TLE5, MAP7D1, SNTB2, MYF5, SOS1, CSF2RB, DENND4C, CSF3R, B3GALT5, KIAA1549L, S100A6,
DGCR5, HTR4, CD247, TRPV6, RTN4, NDUFAF7, CNTN6, CCKBR, CDH4, SCN4A, COQ8B, RHOBTB2, SCAI, DRD3, IFNA17, APOC1, DENND4A, WHRN, LARS1, S100A11, GUCA2A, ARSF, SLC75A1, SLC22A6, KLF8,
SMIM2, TCP10L, KCNAB3, IPPK, PCNX1, TTC21B, MTAP, CCDC30, TPI1, BPESC1, RNASE2, CDKL5, INSRR

Decreased expression (201):
C4BPB, F2, CDK5R1, SERPINA10, CIRBP, F5, CDO1, TNP1, NKX3-1, PHTF2, MRPS31, TIMM17B, CCDC92, SERPINC1, DDX50, B4GAT1, APOC3, PLA2G2A, CPB2, CES1, ARNT, SNX2, ABCG5, APOA1, DIABLO,
AIP, ADAMTS2, PAK2, VTN, MYOM1, APOB, YBX2, AHSG, CFHR2, ITIH3, ETFB, GPR137B, ASGR1, GMFB, MIA3, MAGEL2, NUP93, DECR1, NSG2, AMBP, PRKCB, KNG1, AKAP11, ATF2, KIF5C,
TGFB3, GLB1, PBK, ITIH1, CBFA2T2, CFH, POLDIP2, SCN5A, GFRA2, ASH2L, SLC38A4, ITIH2, TDO2, SLC35C1, ASGR2, UBE2D1, ASCC1, TMUB2, RNF141, DCPS, GLT8D2, NSG1, AGXT, HNMT, LDHA,
ICA1, VCPKMT, ANGPTL8, RPS6KB2, ZDHHC13, CLASP2, TBC1D5, WDR41, NDST2, KAT8, RBM23, SERPIND1, STUM, POFUT1, MFAP4, FAT4, FGL1, GSTM3, EXOSC8, APH1B, MMP19, GAS2, TTR, F3, NUP88,
STMN1, COMP, RPL15, CFHR5, CYP2E1, SIDT2, ZFAND1, PPIE, SPANXD, LYPD3, LCN1, TSG101, CAPZA1, GRIK5, RAB11FIP1, DNAJB12, BRAF, RTN1, RBFOX1, DNAJC8, IMPA1, APOH, ROBO1, HP, DYNC1LI1,
HADHA, F9, UGT2B4, PPIH, TSEN34, MAL, TMEM127, SNRNP27, ATP7B, MMD, HPX, SLC19A2, HOXD10, RAMP2, NUDT4, MED4, ANG, AFTPH, F11, MIR124-1HG, TPST1, GCA, PPP1R2, ARHGAP28, ALB,
ACVR2A, EDNRA, NADK, TRPM4, TRAFD1, STK3, EXOSC9, HOXA1, ABCA5, CRTAP, LAPTM4A, CACFD1, NUDT1, SLC22A7, THOC1, IL6ST, UBL3, PCOLCE, C14orf93, GNPDA1, SPC25, IGSF3, C8B, CD302, DCP2,
FGD1, REEP1, TUBA3D, ELN, NHS, ICOS, PDHA2, ARG1, CCDC90B, VAMP4, CD19, PIGB, GABRA3, HAX1, HAL, TGM3, DPT, SNX6, ATP6V1A, NAPG, HOXD3, ADH1A, TPD52L2, TSPAN1, USP39,
DSG2
